Gene set: CRCGN015_HEPG2_48H:C21
Species: Homo sapiens
Database: Harmonizome dataset Carcinogenome Chemical Perturbation Carcinogenicity Signatures
Description: mitoxantrone 1.11 um perturbation at 48 h in HEPG2 (Carcinogenome)
Set type: small molecule perturbation
Association: gene-small molecule perturbation associations by differential expression of gene following small molecule perturbation
Measurement: gene expression by L1000 assay

Increased expression (1000):
OR3A3, CNGA1, ICAM5, KRT32, CHAC1, FAM90A1, TRIM13, NGF, HTR6, BZW2, CELA2B, PCDHGA9, AIPL1, IL25, CRYBA2, KRT83, LINC02210-CRHR1, DNAI4, CRYBA4, RUSC2, ADGRF1, PKDREJ, MYO15A, KCNA10, WNT6,
UBE2L6, PIK3CA, PTPRN, MSI1, PLCH2, PAX1, HCN4, FUT1, GPR132, ADRA2B, PRSS16, HPCAL4, FFAR3, BRS3, KIAA0319, MOCS1, H2BC21, LIN37, NHERF2, NR5A1, TULP2, OR10H3, CDKL3, CALCR, DPF1,
PITX3, CRYBB1, CDH22, SSTR3, HUNK, HOXC5, NHERF4, PRDM12, CNPY4, CALHM2, JMJD4, CA7, PGK2, SYP, NIT1, KIAA1614, APOL5, CAPN1, TNFAIP8L2-SCNM1, PTGIR, SCN3B, REM1, ANO2, NPFFR1, TERT,
DRD5, IER5, KCNC4, RASL10A, TMEM40, ASIC4, SUSD4, IL23A, S1PR2, PRDM9, ASIC2, WNT7A, CACNA1C, SLITRK2, SLC1A7, PDE6B, CACNG3, SARM1, IFNW1, DGKB, ZNG1A, AMIGO2, NXPH4, TMEM143, ARHGAP22,
GPR162, ANKRD37, NPY4R2, CACNB3, CHRNA6, EFNB3, UNC13A, ARMCX5-GPRASP2, CLDN8, BEGAIN, DNAJC17, SLC2A4, TP73, MPPED1, SPIN2A, HSFX2, OR10J1, HTR1E, CHD6, FOLR3, KCNA1, PSORS1C1, ARMCX4, TRPV5, RIMBP2,
GP9, PHEX, INS, PRSS50, INSL5, PDZD7, B3GNT4, RASL11B, KISS1, TSKS, REEP2, EMILIN2, NALF1, NEK11, RTL8A, CHRNG, SEMA6B, DAGLA, KIR2DS2, IL12A, ZPBP, SRI, GNA15, GHRH, GNAT1,
TCP10L, PIK3R5, VENTX, MMP27, PRKCG, ACVRL1, HHLA1, RNF25, TBX6, APOBR, ADAM30, SCN4A, CLDN14, IQSEC2, GRPR, FKBP6, AK5, MAPK11, PDE4A, GPR63, INSRR, ADCYAP1R1, PDE1B, GPR75, OVOL3,
HDAC9, SERPINI2, SLC7A4, KCNE1, PPOX, DOC2A, B4GALNT1, USP29, SSBP2, PDYN, EMX1, TRNAU1AP, HOXD1, TAS2R1, CSDC2, WRNIP1, ZFP36, KCNJ5, DOC2B, PNLIPRP1, LRRC49, PRKCE, IL12RB1, BRME1, MAMLD1,
EGF, CD300C, PLP2, KIF25, CATSPERH, FRMPD4, LRRN2, KLK1, NFKBIL1, CABP1, ADGRB2, SLC30A3, MGAM2, MTMR10, S1PR5, GPR153, CSN1S1, HYI, PTPRR, P2RX3, CCDC33, FSCN2, PFKM, CARD14, CEBPD,
OR7A10, PPP1R13B, FAAP24, POM121L2, GPR15, SEPTIN5, CCT8L2, ST8SIA5, IL1RAPL1, DRD2, AQP8, VWA7, AVPR2, MUC1, OPRD1, OPN1MW3, CALY, MOGAT3, HIGD1B, PMFBP1, CCL1, IL1B, FGF5, CCDC71, PRR15L,
FSHB, CRELD2, DIPK2B, FEZF2, CHST4, KCNJ4, ZNF415, SHCBP1L, RHBDL1, NPTX2, GBX1, CD200R1, IAPP, NXPH3, BMP10, KREMEN2, CEP15, PLA2G2F, NOL3, DNAH2, AJAP1, SIRT4, NPHP1, NACAD, TAAR5,
PRRG2, RPS6KA6, DGKQ, CAB39L, HMX1, CRYGB, DNAH6, CDC50B, MYF5, ST7L, SLC34A1, KCNQ3, A4GNT, KCNQ4, BAIAP3, SIGLEC8, MMP24OS, KRTAP5-3, ENTREP2, TULP1, ADAM8, TDRKH, SORCS3, GRK4, FUT5,
CINP, PCDHGA11, NDUFAF5, ARC, CD22, KCNB1, GHSR, DRD1, TEX13A, GRIK4, CAMKV, NYX, PSPN, GUCY2D, GPRIN1, RNF17, GK2, H2AP, CABP2, ARHGEF4, TRIM45, SPATA17, AGAP2, MC3R, TBX4,
DNAI1, RBPJL, MILR1, GRIN2B, PTP4A3, CDK5R2, TRIM46, KIF26B, EGR4, PDE6A, MYH4, RTP4, G6PC2, APOBEC3G, ULBP2, LARP6, MYO16, FSD1, SHB, PARP8, NPR1, EXOC6B, PGM5, LOC102725023, BSN,
SYN2, DUSP21, RPL39L, SCPEP1, KCNS3, LDAF1, NT5E, TAS2R3, SSTR2, HSPB3, KCNJ14, TEX11, TAB1, HOXD3, NEU2, NCR1, ZNF557, CRX, PCDHA10, NR2E3, SPINT1, CAMK1D, NRGN, TAS2R13, LYZL6,
KIR3DL1, CACNA1B, MEF2B, KCNB2, MOB3B, PTPRT, SLC5A4, CAPN11, NTNG2, ADAM29, S100A5, WDR91, OR3A1, SLC15A3, GABRG3, B3GALT1, B3GALT5, ANKS1B, VTCN1, CYP11B2, NEUROG3, BEST2, NOVA2, PRRG3, SPAM1,
NMBR, POU3F4, NRDE2, FAABTP, KATNIP, CPLANE2, FGF22, ZNF671, OR2B2, IGFBP3, MED9, SLC4A3, IL36R, CACNG2, SYNPO2, TAGLN3, GFRA4, GPRC5D, DTX3, SLC27A6, GUCA1B, NTSR1, CASS4, ETV2, DUSP28,
JPH3, SIGLEC9, GIPR, CRYBG2, SLIT3, NECAB2, PAX4, CLUL1, ELOB, OTUB1, SLC18A3, CELA3B, SAMD14, EDN2, DYRK1B, PCDHB8, MYO3A, CAMK2B, ZFPM2, DENND2D, CHRM4, MAP1LC3C, VSX1, CDADC1, AGTR2,
SURF2, GUCY2F, SLC9A3, TRPC4, OR12D3, POU6F2, GPR25, CCR8, ARL4C, MPP2, STYK1, ACTL6B, GPR21, OTUD7B, E4F1, PRLH, INPP4B, ARL4D, OR3A2, LDHB, FKBPL, CHRM2, IL15RA, MRLN, PTGDR2,
RAB4B, GRM5, MAGEL2, HSF4, AANAT, SLC5A2, ARMC7, NCR3, EIF3G, USB1, DOK3, HES2, PDHA2, ST8SIA3, GJA8, PRKAR2B, RBP3, OR1A2, MAPK12, B3GALT4, PNMA3, PROP1, SSTR4, COLEC10, ERVMER34-1,
ZNF79, FBXL8, PRAMEF10, PITPNM3, COL19A1, TRIM11, KIR2DS4, KCNJ1, SEPTIN4, KLRG1, GPR68, OR2J3, DTX2, OR2H2, HAND2, FSHR, LOC124906280, KCNK13, UCP1, SST, GFM1, CDCP1, ERO1B, IQSEC3, FGF23,
OR11A1, AMH, MYBPH, SCNN1D, LOC102723713, OR7A17, H4C7, ZNF821, FAAP20, SEC14L5, RAB43, RAD21L1, CELA2A, SHOX, KLK15, ADAP1, SH3TC2, FBXL18, TSHZ2, NPVF, TFDP2, JHY, CDKL5, LRRK1, OR10H1,
ARPIN-AP3S2, ADRA1B, SLC52A1, CDH9, LHX3, OTOR, GCG, PLPPR4, ZNF221, INPP1, PCLO, GMPR, LIMD2, B3GALT2, TREH, PRH1-TAS2R14, ACR, GABRA4, AMPD1, CCDC134, MSH4, SPEG, MMP25, ADAM21, MSTN,
SLCO3A1, CMKLR1, PHKG2, ETV7, TLL2, H2BC15, KRTAP2-3, AMN, GPR85, HRH3, KERA, SLFN12, LALBA, VGLL1, OR2H1, XCR1, CYP17A1, POU1F1, CTRC, PLEKHG5, CA5B, RGS14, RDH5, FAM246A, ZBTB3,
OXCT2, ADCY10, CTRB2, FRMPD1, CXXC4, SLC7A10, GCNT4, TRHR, SHC3, SH2D4A, INHA, PLAAT1, OBP2A, TMEM8B, SEC14L4, BICDL1, CUZD1, QSOX1, CCL7, CACNB1, HOXD9, B3GAT1, DMRT1, EFCC1, TNFSF9,
HSD17B1, SPMAP2, MRM1, PIWIL1, CNKSR2, PRAMEF13, SAMSN1, CFAP69, CHRNA10, OR2J2, ZNF500, ATP2B3, SPATA6L, THRB, GRM7, SERPINB2, AKAP3, MAPK4, RAB40A, GPR27, ISYNA1, CFAP46, GPR32, RNLS, EDN1,
DUSP4, NTN3, TRIM49D2, GPR12, CRYGA, DRP2, PPIL6, CIAO3, PARD6A, GSG1, MLNR, GNGT1, RAPGEF3, RARG, BTG4, FGD2, MROH9, HOXB3, PLSCR2, TSSK1B, FBXO41, CCDC87, HIVEP3, GHR, CHRNB4,
TSC22D3, CFAP43, HROB, TRPM2, KCNH1, RERGL, ACOT11, CCNJL, SDK2, NHLH1, NFATC4, DOT1L, GRIK3, HEYL, DSE, GNG11, HOXB8, OPN1SW, ARMCX1, KRT3, SLC24A4, CLPS, GRAMD1C, UPK2, ZBED2,
PRKG1, SCRT1, TACR2, PCDHA3, OCM2, PLA2G2E, HOXB1, CLXN, MS4A2, CSRNP2, BRDT, GUCY1A2, ZNF257, NEURL1, ZNHIT2, ZFR2, CDKL1, CRCP, CCDC40, KCND1, LGALS13, CHRM5, P4HTM, SYT5, TREM2,
ZNF34, KLK5, WFDC2, RGS9BP, ZNF157, CALML3, IFT140, MAPK7, GUCA2B, SLC27A3, TBX1, ATRNL1, GSTT2B, CCDC28B, ZSCAN9, ODAD2, C5AR2, HAPLN2, MROH7, RIMS3, LTC4S, FGF3, TNFRSF8, IL9R, OR5I1,
CLBA1, ADAMTS13, ZNF154, ZNF701, HTR2C, KCNQ2, VAV1, SLC18A1, TMEM223, CHRNA4, HRH2, ZNF688, AVPR1A, IMPG1, SCN2A, ACTL8, GJB5, ALK, HOXD12, MAGEC3, ONECUT1, CLDN7, MEAK7, NTSR2, TASL,
EPX, CCDC121, TARS2, DLGAP2, TNFRSF13B, MARK1, BARX1, MTNR1A, MS4A12, LAMB4, PRAMEF12, SCN10A, TMEM265, UCP3, KLRC4, CSRNP3, ARHGDIG, MAP3K7CL, GRK1, TSHB, PLSCR3, RIMS1, TAS2R16, PCDHGA10, ANKRD6,
HESX1, GNAT2, FOXL1, CDH8, OR1E1, GPR137, MEPE, CPA2, ZNF613, PMAIP1, GALR1, SMUG1, IRF6, DNAH9, KCTD13, IL9, AICDA, AGPAT4, NVL, GHRHR, STON1-GTF2A1L, AIRIM, SLC49A3, GJA5, TPSD1,
LOC100652777, FABP6, LBX1, ZNF80, DNAJC28, GTPBP10, IKZF4, EXD3, POU3F3, KIF1A, SPATA7, HCRTR1, TFAP2B, ACE, ACTL7A, KLK14, ZIM2, SUPV3L1, FBXL12, GBX2, ARMC9, CCDC144A, GPR37L1, PRND, LIN7B,
ATP8B3, DOK5, GADD45B, COQ8B, UBQLN3, STX4, PRKX, TUBAL3, NCS1, PBOV1, SPTB, RAB3A, IFNA5, CEND1, INA, OR1G1, FABP2, PREX2, H2BC11, SPACA1, RAD51B, SPOCK3, SNAPC4, GNRHR, TSNAXIP1,
CETN1, TTC22, NLRP3, ELOA2, MORC1, CHST1, ALLC, CYP2A13, PRDM11, NSG1, GALNT8, FN3K, CYB5R1, FOXE3, TAS2R4, NMUR1, HTR1B, CPLX3, DNAAF11, PHF13, TIGD6, JCAD, SYNGR4, GRIN2A, IL11,
ZNF215, CYLC2, TBXA2R, PDE12, VPS33A, TEX12, RUNDC3A, MOSPD1, TSSK2, ARHGEF38, RBMY1J, CPNE7, RGS19, HPCA, CD9, RFX1, HECW1, PARP11, ETV3, UPK1A, TXNRD2, OR1F1, HTRA1, ZNF287, GABRG2,
PGP, MYH15, SCN3A, RAB6B, SPTBN2, OR7C1, CNGA3, PTGER1, PRSS22, PICK1, OR2W1, PHYHIP, ALX3, DFFA, ADAMTS20, FCAR, PCDHA6, WDR25, SLC6A5, FMNL1, AMHR2, ANGPTL4, PSG4, PRMT8, P2RX6,
COL8A2, THSD4, MPIG6B, NIPSNAP3B, TMEM59L, ANKRD46, PACS1, SH2D3A, STEEP1, LY6G5C, TRPC6, PAX3, PRSS23, WNT7B, TSGA10, INSL6, CD86, OR7E24, PSG11, TYW2, PAPOLB, CYLC1, ARL15, LRAT, BBS9,
KIR2DL4, MC2R, SLC8A2, ZNF350, ASMT, MIMS2, DCX, EFNA2, SLC5A5, HTR1A, BCAT2, HOMER3, SPI1, SSX1, SLC16A8, MAGEB3, PLA2G4A, TAS2R10, TEF, TMPRSS6, MSR1, PNLIPRP2, TLR3, MMP23B, NCR2

Decreased expression (1000):
RPS4Y1, ALDH1A1, RHOB, S100P, ETFB, APOA2, APOH, PYCR1, C5, EZH2, CCNA2, MCUR1, NFIL3, AGMAT, MTPAP, ANKRD17, PYGL, AKT1, KDM3A, CLTC, TARBP1, YIF1A, PLK1, GMDS, KIF5B,
AHSG, ABCE1, NPR2, LYZ, TPX2, HERPUD1, SEC16A, EHBP1, SLC25A13, NNT, PROM1, MCM3, EML4, POLA1, ITIH2, HMGA2, MAP4K4, ODAM, PCBD1, STAM, SIAH2, TOMM70, FASTKD5, MCM10, FABP5,
CHPT1, PEBP1, RPS6KA3, APOB, ANXA5, GCSH, TOP2A, EPB41L2, CSK, CSE1L, SEC23A, YME1L1, RSAD1, LBR, CMPK1, CAPN7, ANP32B, VDAC1, WAC, NCOA4, GPC3, AFG3L2, TIMM9, MTTP, SLC5A6,
BIRC2, USP8, FBXO7, PUM2, APOC3, SLC27A2, QDPR, TCERG1, CEBPA, RBM14-RBM4, CASP7, CNDP2, NFKBIA, ALG9, SORD, SSR1, ZMYND11, DLGAP5, DHX29, DNAJC1, KIF14, APOA1, HSPD1, ARL5A, BLMH,
MRPL12, ALDH18A1, EPRS1, SLC39A6, SETD5, NIPSNAP1, STX17, UBP1, IBTK, TBP, SERPINC1, PRPSAP1, PROS1, SLC25A2, TBC1D4, PPM1H, LRPPRC, LYSET, KDM5D, RANBP9, NHERF1, CTSH, FRS2, ASPSCR1, NME4,
GCNT1, IMPA2, CENPE, CFI, USP1, RAB4A, PRC1, PLAC8, COL9A3, CLOCK, CDK7, KIF1B, COMMD3-BMI1, TMEM135, CDK4, YAP1, SLC17A9, IST1, FABP1, CHMP4B, CRTAP, DHRS11, PPM1D, UBIAD1, SCCPDH,
ANAPC1, PJA2, HACD2, HPD, BCLAF1, ASCC3, NCK2, WDR43, GRSF1, ARPP19, PHGDH, MBNL3, PPP2R2A, HADHA, GDI2, AIMP1, KIF20A, NT5DC2, TFG, PDSS1, SKIC3, PECR, CORO1C, HNRNPF, HEATR1,
GUF1, LANCL1, ALG8, TRAM2, HNRNPR, VIL1, PRCP, CENPN, XPO1, YTHDC1, DYNC1H1, EIF1AY, UTP20, ZBTB24, SH3D19, APPL2, TRIM28, MARCHF7, ASDURF, LRBA, PM20D1, GAA, IPO7, KPNA2, ELOVL2,
PSMG1, IL6ST, HMGCS1, AMBP, ACY1, MGST2, GPATCH8, RIOK2, PDLIM1, COX5A, FBF1, DCXR, FTL, SEH1L, UGGT1, SLC25A40, IQGAP2, GOLPH3, A1CF, CDR2, ABCC2, DONSON, CDCA3, WAPL, P4HB,
UGCG, NOLC1, CCDC6, THAP11, RETSAT, DHCR7, GGNBP2, NAP1L4, BIRC5, ARGLU1, IDE, KIF23, RNF220, NCBP3, MRPS7, CHD1, NQO2, SUZ12, FOXRED2, NCOA3, TM9SF3, NSMCE4A, ORM2, YTHDF2, SLC19A2,
SLC7A6, HMMR, CH25H, DUS1L, PAICS, TLCD3A, RBP4, ERLIN1, NUP98, SEC31A, ANKRD40, CEP43, NELFB, SNX5, APOM, SREK1, B2M, ZBTB11, COASY, SRP54, NAE1, KPNA3, SERBP1, SCML1, ABCG5,
ADI1, GTPBP6, SPHK1, PDE3B, S100B, MRPL3, PPP2CA, REV3L, OSBPL9, ZNF24, RPN2, PNPLA3, CDK6, JADE1, C1GALT1, DDX3Y, CRY1, SEMA4D, SEPHS1, CENPA, MEX3C, ZWILCH, LAMB1, ABHD2, PPP1R8,
COPB1, PRMT5, RBM25, CNNM3, PLA2G2A, ECHS1, HERC1, WDR82, DNMT3B, JARID2, IDI1, CLPX, RNASE4, DBF4, IPO4, ATP5F1A, DHFR, DAZAP1, COQ2, SEC24A, PPP6C, TXNDC5, CPB2, TIA1, XPO7,
LDHD, POLR3D, CCNB2, SERPINA3, RTRAF, ITPRID2, PIPOX, IL2RG, ESF1, RBM6, MAGED1, NUP133, SRRM1, RANBP2, DNAJC9, DUSP3, CKAP2, RNMT, SUPT16H, MYC, EIF4B, AKR1D1, CMC2, GMPPA, TSPAN8,
MCM5, CDC73, CRTC3, PTCD3, WDR6, CAPRIN1, SLC47A1, SLC22A5, CAPZB, LCMT2, ANAPC5, SAE1, CPSF6, SNX24, EMC8, TMEM185B, RPS6KB1, UBE4A, SACS, RCOR3, CLIC4, FKBP3, TIMM13, VPS54, CCT3,
NMD3, HAUS4, MRPL23, TGFBR2, GK, CD320, DENND5A, ECD, FNBP4, SERINC5, KRT10, TUBG1, TCN1, PIGB, SKIC2, RRM1, DDHD2, PGM3, SCD, SRSF3, DKC1, HDDC2, NEK9, CHSY1, LIN7C,
TUBD1, PSMA3, INPP5A, ADNP2, OGFOD1, MTCH2, EIF5B, SEC23IP, UQCRC2, RELN, ZCCHC8, HNRNPAB, F7, CEP76, BST2, SEMA3B, LPGAT1, PRDX1, MDN1, F5, PHKB, DHTKD1, MPZL1, CD164, ORM1,
PROSER1, IARS2, U2SURP, MTHFD1, HEATR3, EIF4E, SYNE2, MKI67, RPP38, DDX5, PHYH, EXOC5, TACC3, SECISBP2L, CHKA, ATP1A4, JPT1, GDF15, PAAF1, ASF1B, PCYT2, ZNF587, PDHA1, PNN, MAK16,
PDZK1, RBM28, PGC, TFB1M, FCHSD2, CLINT1, AKR7A2, DCTN4, PABPN1, SULT1A2, ERH, AP1AR, MRPS2, RBM10, FXN, GOT2, IMPDH2, HACD1, PRP4K, STOM, ATP6V0E2, RDH11, SPTBN1, MDC1, PRPF39,
PARP4, TMEM267, POLR2B, COMMD3, ERBB3, LGR4, AKIRIN1, MTHFD2, COCH, SMCHD1, ZBED1, PITRM1, LRRC59, BTN3A2, ATAD2, MAP3K4, MSL2, G3BP2, RAP1GDS1, TTK, CLCN5, TAF11, TIMM10B, SERPIND1, IKZF5,
CKAP5, TM9SF2, GRB14, GCFC2, CHMP7, HNRNPDL, ATXN7, A2M, XPOT, KDELR1, MCCC2, HLF, CTPS1, FN3KRP, IARS1, RBM7, DMXL1, BRD7, TMEM168, TDP1, PSMD10, SMG8, ATMIN, SMCO4, ELAVL1,
NAA15, BMS1, ATP6V1B2, SLC25A3, SLC37A4, ZMPSTE24, GPHN, NUP210, PIK3C2A, KMT5B, PFAS, ANKFY1, YTHDF1, ASAP1, ERP29, SMAP1, ELOVL6, FOXK2, AUH, CRLF1, SOAT1, GIPC2, DLAT, CSTF3, ATP5F1B,
AK4, NUP43, SOAT2, TTC3, ANP32E, ENDOG, RTCB, CYTH1, AGPS, NARS2, UCKL1, SHCBP1, PALS1, TJP2, SEC13, PRPF4, TAF9B, SKIC8, PIEZO2, NDUFB1, DDX1, GTF3C3, GAPVD1, PICALM, PARP1,
ASGR1, TESC, B4GAT1, RPS6KA1, TMEM214, UQCR10, SRSF2, KAT7, IGFBP1, RPRD2, ZNF518A, PIP5K1B, SAA4, DNM1L, SEMA3G, ASGR2, UTP3, DNAJC10, PPIG, MAPK6, TRIM26, SPOP, CD99, ATP5PD, LGALS3BP,
CNPY2, OTUD3, SAC3D1, SH3BP4, TAGLN, RPS15A, NCAPH, HJURP, LRP5, CAND1, NAA35, MRPS16, PSME2, GIGYF2, SRP72, CARMIL1, ACSS3, PMPCA, DDX10, MTMR2, GOLGA1, ECI2, ABCA5, ACBD3, MZT2B,
RPS6KC1, LOC128125822, ATAD2B, SLC43A1, KIF2C, UBE4B, TF, LMNB1, NTM, BICD2, CNRIP1, RHOH, IPO5, PABPC1, GINS2, STX16, CPVL, NCAPG2, CDKN3, NUP85, BLTP3B, KIN, ABCF3, ZNF672, TRIM37,
CYP1A1, CS, VDAC2, CDCA4, MPHOSPH9, PREB, CDC25B, MAPKAP1, CPAP, PBK, DPH2, COX15, TMEM38B, EDF1, GGH, SCAF8, CIDEB, GLG1, CENPX, AGR2, LAMC1, GSTA4, TARS1, PSMD3, MTUS1,
AXIN1, UTP18, WDR33, TBC1D5, ABCB7, GOLGA3, FGG, RBM12, HNRNPU, WDR12, CEP85, MRS2, ZNF556, AKR1A1, CLCN3, ASXL1, GTF2I, HNRNPH2, KDM1A, CEMIP2, RPS8, ZFYVE16, ZNF189, PMP2, MLLT10,
GRB2, TUG1, HACD3, SLC25A11, USP14, ATG9A, RACGAP1, SRPK1, SMAD2, CYP27A1, CLK4, TTC31, TFF1, SLC41A3, INTS3, MGAT4A, PHF2, UBA2, SOCS6, CALML4, LMAN1, URM1, TAF1D, CTCF, THAP12,
ARFGEF2, ENOPH1, LPP, RGPD2, SUV39H1, RPIA, DHRS2, TBCB, RPS27, ZNF443, NASP, COBL, XRCC5, CYTL1, APPL1, ANG, TNNC1, SPC25, TSTD2, URB2, PRPF19, PAXIP1, USP24, DIXDC1, BCL7B,
HKDC1, NUP62, SLC31A1, GSTT1, UPF3A, DDX56, PEX10, SULT2A1, PWP1, ASXL2, ATP5MC1, SLC25A10, STAT3, SLC25A5, LCAT, MIS12, DDX18, KCTD3, SYNGR2, FGA, HNRNPK, KIF11, MRPL42, DHRS4, GNA11,
RPS26, TBC1D9, BUD23, ATP5MC3, THOC2, G3BP1, MRPL19, EIF4EBP1, AP3B1, NUP54, CD2, WWC2, RNASE7, CASC3, SCYL2, LYRM4, IDH3A, MAP3K2, NPC1, PDK3, ZFX, CENPC, SLC16A6, EIF4G1, PIK3R4,
LARP4, ACKR1, BTBD3, FLNA, MGA, MTARC1, SULT2B1, PTER, YTHDF3, SRSF1, SERPINF1, TMEM260, SACM1L, ZNF761, ITCH, CRYL1, NEDD9, ASF1A, PLOD1, PCYOX1, LDLRAP1, MPPE1, NEMF, PSME1, ATP7B,
NEDD8, MKRN2, PLCB4, ETNK1, FAM53C, ADGRG6, MTR, HNRNPD, ACOX1, IL17RB, MEMO1, UQCRH, ACTG1, KIAA0232, PRMT1, ADAM10, LAS1L, TIPIN, GALNT2, PTPN11, BCAS3, SEC61B, HMOX1, LSM4, MSX1,
MRPL58, RPS13, TMEM123, RPL36AL, GTPBP8, ACOT2, SCML2, SSUH2, SMARCA5, EIF4A3, MTO1, RBM15, NUS1, TMOD3, LASP1, ASAH1, PDF, ASPM, FAM8A1, TRPC4AP, COLGALT1, FKBP10, PPT2, POLDIP2, CHCHD3,
AKR1B10, TMED3, VAT1, GPX2, MAPK9, PCMTD2, ITGA6, NUP153, LUC7L3, MAPRE1, ASH2L, RETREG3, PCK2, SLC35H1, FBXL4, NUBPL, POLR1A, APOO, MED17, PLCG1, SLC7A11, SPAG5, GALE, MPC1, LSM2,
KPNB1, LTN1, DCPS, FLVCR2, IGFBP4, LRIG1, ABCB6, PRKDC, NUDT21, ALG6, CSTF1, CCDC85C, GAS2, HMGB1, SRMS, UQCRC1, ALG11, ARL6IP1, ARIH1, TIMELESS, CEBPG, TOP2B, RNF144A, AGTPBP1, GCLC,
TALDO1, PTOV1, SMARCD2, PRRC1, MAGT1, BZW1, LDHA, ACSL3, IL32, SELL, SRSF9, VPS4A, ALDH4A1, SIGMAR1, CHURC1-FNTB, PRPF8, NUP160, HSPA9, MYLK, UXT, TENT5A, CGGBP1, SUB1, RABGGTB, TM9SF1,
SPAG9, GOLGA6L9, VAMP3, GRID1, ATP6V1A, UCK2, MTMR12, GFPT1, PHB1, EIF3CL, PHACTR2, BHLHE40, AURKA, RMND5A, PRKRA, ACIN1, PMF1-BGLAP, NSMF, SMARCC1, KARS1, MRPL39, SPTLC1, FADS2, CTSB, ATP5PF,
SERINC1, RAB23, NDC1, PUM1, SPTAN1, ZNF587B, PRKCZ, TGFBI, MRFAP1L1, VCP, TRIM44, TRMT5, RPS27A, TMX1, DDX46, PDIA5, CDC20, SECISBP2, NRDC, PRMT3, MTMR4, NME1, MSRB2, KIF18A, NCAPD3
